BCL11A
Homo sapiens, Harmonizome dataset LINCS L1000 CMAP CRISPR Knockout Consensus Signatures

B-cell CLL/lymphoma 11A (zinc finger protein). This gene encodes a C2H2 type zinc-finger protein by its similarity to the mouse Bcl11a/Evi9 protein. The corresponding mouse gene is a common site of retroviral integration in myeloid leukemia, and may function as a leukemia disease gene, in part, through its interaction with BCL6. During hematopoietic cell differentiation, this gene is down-regulated. It is possibly involved in lymphoma pathogenesis since translocations associated with B-cell malignancies also deregulates its expression. Multiple transcript variants encoding several different isoforms have been found for this gene. [provided by RefSeq, Jul 2008] (NCBI Entrez Gene Database, 53335)

Link: https://ncbi.nlm.nih.gov/gene/53335
Set type: gene perturbation
Association: gene-gene associations by differential expression of gene A following perturbation of gene B
Measurement: gene expression by L1000 assay

Increased expression (249):
HSPB1, G0S2, HSPA1A, FABP4, MAGEA3, SERPINB2, PEG10, S100A8, MMP1, CXCL8, S100A9, SFRP1, CCN2, CRYAB, MEIS2, SVIL, ACSL1, CCNA2, TXLNA, SYNE3, ALDH1A1, IGFBP5, LAMB1, DYNLL1, SYNM,
PLIN1, CAV1, SERPINF1, FHL1, WSB1, TIMP3, NBPF10, TSPYL5, GBP1, LRRC8D, GNG11, RND3, HSPB8, FN1, NAMPT, EIF4G1, S100P, LTF, NRCAM, ADIPOQ, C3, DDR2, TCN1, TYMS, SERPINB8,
AEBP1, FBLN1, AKR1C2, AKAP12, ANPEP, HSPA6, TGM2, MYC, GBP2, ACTN1, LEF1, DUSP5, CHD7, GAB2, DES, WASHC4, AKR1B10, MLXIP, GEM, ROBO1, JAK1, MAGEA12, PMP22, COL15A1, ADAMTS1,
ADGRL2, CFB, DBN1, TBC1D9, MFAP5, C1S, THBS4, KRT14, SORBS1, RRAGD, PTGIS, PRKAR2B, CXCL1, IFRD1, FADS3, KRT15, SERPING1, SYNGR3, HSPH1, MAGEA1, PLK2, ACTG2, IRS1, LCN2, PRAME,
CEL, ANK2, TARS1, AHCYL1, NUPR1, PGGHG, XAF1, GABRP, LYST, PALLD, MARCKS, TAGLN, PLCB1, SLC38A1, SLC19A2, IL6, STK38, STK26, VTCN1, TLE4, DMXL2, IFI16, IRS2, ZFPM2, ATF3,
PTGER4, NEAT1, ADH1B, HSPG2, TXNRD1, CFD, SLC2A6, GPX3, CD14, EMP1, CHRDL1, ACADVL, AKR1C1, RRM2, CDK2AP1, MYLK, AMOTL2, GULP1, ZNHIT6, SENP6, PXDN, ADIPOR2, PTGER3, PPFIA1, LAMC1,
GAS1, KYNU, CASP7, PFKFB3, TBL1X, COL16A1, CKM, COL6A3, TENM3, PAFAH1B1, TYMP, ZNF512B, KPNB1, THBS1, GRK5, SLC43A3, HTR2B, MBNL2, MITF, CIDEC, OGFRL1, MPRIP, L1CAM, LAMB3, VCL,
PLXNA1, HS2ST1, RARRES2, PELO, EFEMP1, ZNF91, KANK2, NINL, CXCL10, CUX1, CXCL11, RIN2, COL14A1, OXSR1, NPC1, CCND1, CCL20, BCL2A1, KLHL24, EIF5B, ESYT1, EPB41L3, LPAR6, RTN2, DGKD,
SLIT2, AMPD2, CEP170, CXCL13, TPD52L1, CBX6, ZBED2, ESF1, PARD3, SOD2, ADNP, UBR5, FNDC3B, CCN3, ANKRD17, KTN1, KDM5B, PCDH9, MIR22HG, CD163, HBEGF, SH3TC1, CTSZ, DENND5A, MYH2,
SLC7A1, FOSL2, NELL1, KDM2A, ANXA3, NFIC, DNAJC13, CEACAM1, TGM1, CTSB, RPS4Y1, RANBP2, PLTP, TMEM131L, TOB2, SLPI, BAG2, TCERG1, TNNC2, ACTA1, TRIP12, TTN, F13A1, ATP1B1

Decreased expression (249):
ADO, CXCL14, PLK1, SLC1A1, FGFR3, BPHL, MAP7, DCXR, MYBL1, NPTX2, SFTPA2, SFTPC, GSTT1, NRGN, HOPX, FABP7, CXADR, RAB25, SCGB1A1, NVL, SPINK2, IFITM1, TMSB15A, FBP1, TCTA,
NANOG, GPM6A, CDCA4, DNAJC12, METRN, LAGE3, LEFTY1, ZDHHC6, PITPNC1, TAGLN2, EPCAM, CYP2B6, HAPLN1, CRYM, COPS7A, CHEK2, TIMM22, FMO5, SORL1, ALDH5A1, SH3YL1, PTHLH, DAXX, ERGIC3, RNASE1,
LRP4, TRMT2B, SLC3A1, CRIP2, SLC26A3, SORBS3, SFN, ACOX2, HAL, SEMA5A, AMACR, UQCRC1, GSTO1, COPE, LGALS3, ARL6IP1, HELLS, PBLD, YWHAE, L1TD1, ANOS1, DSG1, PIN4, ARL3, C4BPA,
NUDT9, CPS1, RPS5, PSPH, PTPRZ1, CSPG5, MAGT1, GUSBP3, ADAT1, AHCY, TDP2, FABP1, ZNF226, FBXO11, AQP3, ESR1, SERPINI1, NXT2, ADD3, MICAL2, ALPL, SEL1L3, SFTPD, ACSL5, SLC25A5,
EIF4EBP1, LAMP5, AQP4, FZD5, NTS, CCNF, DMAC2L, CALR, PTGS2, RAPGEF5, TMEM38B, SLC34A2, CDCA3, CASP2, ASRGL1, CACNA2D2, PRODH, NFU1, STXBP2, ZNF204P, SORD, LORICRIN, SCAND1, CDH1, CNIH4,
MCTS1, H2AC25, NDP, GPA33, IMPDH2, SIVA1, NCAN, HILPDA, NRN1, RPL36, DEGS1, PRDX2, HNRNPL, PECR, TMT1A, RNASEH2A, XYLT1, EMP2, ERAP2, RPS26, TMEM254, KRT2, SPRED2, GJB1, COX16,
MRPL39, ILK, LSM4, GRAMD1C, LAMP3, CTSK, HSDL2, EGR2, FBXO28, SIRT3, POU5F1B, SLC44A4, CST6, PPDPF, RPS14P3, ZCCHC10, AKAP7, GGCT, EPHX1, LIN28A, FA2H, CYP4A11, NPIPB3, NKX2-1, SFTPB,
TPI1, FCN3, JCHAIN, POU5F1P3, TECR, HPF1, NOX1, TRAPPC13, ZNF721, REPS2, IL20RA, PRPF4, CBR3, SDC1, UGT2B28, LSM5, SLC4A4, CDKN1B, WDR76, GRHPR, AGBL5, THAP10, ZNF329, POLE2, GET3,
DIRAS3, SEPTIN10, BAX, GPM6B, PON3, JAM2, CD1E, CST1, SERPIND1, UBE2G2, FIS1, DDAH1, FTO, MRPS18A, ANAPC15, BCL11A, TOX3, ATP8B1, PCSK1, RPA3, RMND1, LGALS4, AKR7A3, GDF3, STK17A,
ADK, USH1C, SPC25, ECI2, MALL, LARS1, PPA1, EDF1, OSBPL3, FLOT2, URM1, ATP5MC2, RPP40, QPCT, TMEM160, CGA, TAF10, HPCAL1, BBLN, NDUFB6, NUDT4, MRPL23, IRX5, NQO2
